GSE101112_0_v_2_j147_mouse
Mus musculus (genes given as human orthologs), Harmonizome dataset RummaGEO Drug Perturbation Signatures

samp8 young mice brain hippocampal control age 9 months vs samp8 old121 mice brain hippocampal drug121 age 13 months (RummaGEO, )

Study: GSE101112
Link: https://rummageo.com/term-search?q=GSE101112
Set type: drug perturbation
Association: gene-drug perturbation associations by differential expression of gene following drug perturbation
Measurement: gene expression by RNA-seq

Increased expression (86):
SCN3B ACTR3 ABHD17C MAPK1 KCTD12 GNPNAT1 HECTD2 GOLM1 NAPEPLD RASD1 MC4R DHX33 FOXN2 COL5A2 PXDC1 PCDH20 TMOD3 NRIP3 MYO5B ARHGEF3 IL16 SKAP2 HSPA2 RNF19A PTGS2
RTL3 LRRTM4 OLFML2B ARHGEF4 ANXA11 GRIA1 EHD3 MAP2K1 LHX9 CDC42SE2 ARHGEF26 NPY2R SLC2A1 COL25A1 ARPC5 HS3ST4 THSD4 CPNE6 GABRA6 ERRFI1 FGR ZSCAN29 ZNF189 KSR1 NUP93
KCNIP2 SYNPR SMIM3 NETO1 B3GALT5 SH3BP5 IPPK TBC1D14 AMIGO2 TRPA1 PKP2 GABRA5 COL11A1 TAFA1 SUSD6 SEC14L2 VWA3B ALOX12B IP6K2 ARHGEF25 LRP12 SLC9A2 FKBP5 SMOC2 SCN7A
FAM220A LSM11 FAM13C PPFIA2 SLCO2A1 RASL11A CYFIP1 TOPAZ1 UST USP12 FHL5

Decreased expression (183):
DOK5, KIAA1217, FERMT1, PCDH7, BRINP3, KCNIP3, KLF5, RXFP1, PRKACB, VWA5B2, OSBPL10, SIRPA, RORB, MAP3K9, PITPNM3, PAMR1, GLS2, RIMS3, KCNB1, EIF5, SHISA9, PFKP, DLG1, SATB2, PTPRN2,
CBLN1, PCDH11X, SMARCA2, SLC20A1, PLXDC1, RCAN2, PAK5, SGPP2, TENM4, PRR36, TMSB10, SHISA4, CHRNA4, SYT2, PTH2R, IPCEF1, CUX2, STRBP, ID2, MTCL1, KLHDC8A, LAMC2, CAMK2G, FLRT1, FHOD3,
DKKL1, TENM3, NECAB1, GUCY1A1, MTSS2, VWC2L, EFR3A, PCSK5, OSBPL1A, CTNND2, EXOC3L1, DCX, GARNL3, KLHDC1, ZNF575, MAP6, CLDN12, PRRG3, SEPTIN11, GDPD5, KCNK10, BMPER, TPPP, CDH20, ST3GAL1,
TMEM44, CUX1, GPR26, GRIK3, RNF152, ASCL1, ANK1, CCKBR, PARM1, LRRTM3, CNTNAP3, NTSR1, CIT, CDH10, PLXND1, PKNOX2, MTMR7, FUT9, SYTL2, DOCK3, SOWAHB, PCDH9, CNKSR3, KCNJ9, B3GALT1,
DEPTOR, B3GALT2, NWD2, TBR1, CHML, STARD10, CORO6, ASAP1, IGSF9B, OLFM2, ADGRL2, ANKRD34C, KATNAL1, DZANK1, GRIA4, SOX5, TNNT2, PDZRN3, PLCH1, NPC1L1, CORO2A, LRRC55, SLC39A10, COL24A1, GRB7,
RGS6, RASGEF1B, FAT1, DTL, EPB41, CACNB4, MYBPC1, TRIM66, MEF2C, ELMO1, WWOX, FAM81A, CACNG3, RAP1GAP2, ARHGAP32, BMP3, ZDHHC22, TSHZ2, DPY19L1, SLC17A6, PLCXD2, RIMS4, GRM4, R3HDM2, STMN1,
TSHZ3, SATB1, FGF12, PHF24, LIMK1, PLA2G4E, LGI2, RASGEF1C, LAMP5, PTPRD, DSC3, DPP10, HR, NCAN, ATP2B4, ENPP5, COBL, KAZN, HIVEP1, XIRP2, CA10, HECW1, FNBP1L, ARPP21, CDH18,
IGFN1, DCLK1, ADGRA1, SLC30A4, GSG1L, ASTN2, CXXC4, PDE4D
